GSE180951_2_v_0_bleomycin_mouse
Mus musculus (genes given as human orthologs), Harmonizome dataset RummaGEO Drug Perturbation Signatures

cd19+ b cells addl70 3 14d time day14 disease model status control vs cd19+ b cells adtgfãx9f 21d adtgfbeta time day21 disease model status fibrosis activated (RummaGEO, )

Study: GSE180951
Link: https://rummageo.com/term-search?q=GSE180951
Set type: drug perturbation
Association: gene-drug perturbation associations by differential expression of gene following drug perturbation
Measurement: gene expression by RNA-seq

Increased expression (887):
ATXN7L1, ZKSCAN8, GRIK5, SLC60A1, ZDHHC19, SERPINB10, CEP19, JAKMIP3, NCOA7, YIPF1, SP8, CLDN19, DPY30, CDC37L1, CROT, MAP7D2, KIF17, MYH11, OR10A4, EVC2, AP3S2, DCAF13, RPGRIP1, CD52, DNAJC17,
MASP1, NECAB1, XKRX, SLC6A5, TLR8, CCDC149, LCN6, RAB28, ZBTB1, TEX13B, RAP1A, ADCY2, EPHA6, CKMT1B, ZNF329, CCR2, PPP3CB, SOS2, NHS, ULBP1, KIAA0930, RMP24, CXCR5, DGKK, MYH13,
PPT2, SHC3, RCOR2, FAM186A, RAPGEF3, ZNF518B, SPATA3, KCTD14, MTRFR, ZNF3, AARS2, LIPA, TBCCD1, RASGRF2, GNPAT, SAMHD1, SELE, PANK2, NEMP2, HGSNAT, TYRP1, SYDE2, HOXB6, PDCD1, MICALL2,
LRWD1, ANKDD1B, MDFIC, AKAP8L, PTGR2, ZYG11A, GCFC2, DAPK2, ZDHHC21, ACAT1, TNFSF8, TENT2, AIMP1, ADCY5, SAMD1, SH2B3, DIPK2B, TIA1, DENND10, TAFA2, MYH2, PRR33, KAZN, GRK3, KIFAP3,
NXPE3, FCRL5, HUS1, GPRIN2, HPS3, SLC24A3, S100PBP, ADAMTS7, SFI1, DIRAS2, FUT9, DHFR, ETNK1, CBLC, FFAR4, CHRD, CCDC61, SLC25A40, C2CD5, ZNF804A, CYLC2, BMAL2, NTAQ1, ATP13A2, IGIP,
ZBTB26, NMNAT2, SMARCA1, CPN2, PKDREJ, SYNPO2, PXT1, ARHGEF16, KCNN1, WDR13, CYBRD1, AADACL3, SIKE1, HK1, CCDC78, PAX7, NAPRT, TM9SF1, TBC1D12, ASH1L, GRM8, BOD1L1, XPC, ABCA9, SYNE1,
USH2A, CCDC178, NEIL2, USP24, CALHM5, ISOC2, E2F8, MBOAT7, CHRDL2, RINT1, DMRT1, STK38, KCNA2, CDH8, SAMD9L, INSIG2, CDC27, C4orf51, CYB561A3, UBTFL1, RP1L1, GRIK4, KLHL28, RNF14, ZNF618,
ZFYVE16, COL6A1, TMED8, FAM3C, CAPN7, CACNB2, ANO2, GALNT5, FYB2, NRP2, PIK3R6, IL5RA, MYH4, TFAP4, STEAP4, FBXO5, TLR1, SLC30A7, GINS2, UBLCP1, ITGB1, RBM12, SENP7, CD226, LIX1L,
CAB39L, PLB1, TNFRSF4, SFXN1, KRT84, TRMT2B, RTN4RL1, ELK4, MED14, MYL12B, CDH7, GARIN3, SATL1, MYO18B, PAPOLG, GARIN5B, WDR27, SH3BP2, PIGN, ZNF782, SLC17A7, AMPD3, DNAJC6, RASSF4, CAPN6,
CCDC47, ADCYAP1, MROH5, MCM9, SLC22A3, FMN1, SPECC1, PNPLA5, CDK15, LAMA4, SKIC3, DGCR8, RNASE6, TMEFF2, C5AR1, ITGAD, AMER1, C5orf22, UNC13B, FOXE1, AK3, MARCHF2, CACNG7, RBL1, SLC26A9,
TMEM200A, BMP2K, RBKS, ANO4, LYPD5, IPCEF1, MTERF2, CRIP1, GPR158, MPP4, POLQ, CCDC110, TMC4, NVL, GFM2, TTC9C, TMEM260, COG5, HMGA2, BEND5, OR1R1, SLC38A9, TMEM132D, KANSL1L, CD84,
MEP1B, MYBPC1, LGSN, ELOVL2, ABCC8, EPHA8, PRKCB, BRMS1L, VEZT, VPS26B, UNC80, LACTB2, PKP3, PPM1B, CERKL, IREB2, AFP, TBC1D10C, ATR, DMXL2, PIGQ, FHIP1A, LAMA1, RP2, RBMS1,
SPICE1, VAMP1, MEGF11, CLEC5A, ENTPD7, SPAG8, ODF2L, BTLA, ASIC1, COL16A1, B4GALT7, CREBL2, GPC6, ZMYND19, CEP295NL, RSU1, ESPNL, ADGRB2, PCDH8, ZBTB32, TSGA10, GATM, ATF7IP, BMPR1B, FEZF2,
HIF1A, GPR18, ZC3H11A, ENTPD3, TTLL8, CHID1, GALNT4, CD276, TOR4A, CASS4, IQCC, TMEM220, TTC16, TNFAIP6, LRP1B, CD48, TMEM17, BTD, DENND5B, NOXRED1, TRPV6, CALCRL, SRPX, CSF2RB, GSTZ1,
LURAP1, AKAP11, ACSL6, TRAM1, KNL1, PTPN14, TPPP, SOX1, ZNF202, HSPA12A, SPMIP5, TRANK1, UST, E2F7, SCART1, PAQR9, TUBGCP5, HOXC6, SMYD2, SLC43A2, AGT, MGAT2, ANGPTL1, CCL22, ATXN1,
NOPCHAP1, OSTF1, CATSPERT, ZNF7, PLEKHH3, HABP4, INIP, DHCR7, PSTPIP2, ASB18, CDH17, SV2C, DNAJC19, KCNJ1, SRRM4, BNIP2, MORC1, TMEM151A, SLC9A4, ENOPH1, FAM111A, USP54, SCN3B, FAF2, OSBP,
COX15, TICAM2, PKHD1, KIAA0319, HRNR, PLSCR2, CTNNB1, GPR119, SLC39A4, MUC16, SLC6A13, GCNT2, CACNG5, SLC17A2, NR2F6, ZFHX4, LYST, TP53I13, WAPL, RNF111, MYPOP, UGT3A1, VPS16, FKRP, FRMPD1,
RAB24, CCDC71, CHRNB4, DEPP1, PHLDA3, KAT8, PPCS, CBX3, CLCA2, CD109, PTPRC, SLC22A13, RPH3A, SHOX2, HOOK3, CACNA2D3, MAJIN, FGF23, SHLD2, ZSWIM9, KLK11, KRTAP16-1, MUC5AC, ACOT11, TASOR,
LTB, RLIG1, FAM149B1, NEXMIF, PLCD1, GIMAP4, GRM6, STMN3, GPC1, ABAT, GBE1, RWDD4, ACBD5, NDC80, OTOGL, SALL4, C6orf118, PYM1, TRIM66, ALK, TPRG1L, TAF1B, FHOD1, KIRREL2, SMIM14,
DLX1, NTNG1, IL12RB2, LPCAT4, GSDMD, KEAP1, CHL1, SLC23A2, VPS13B, SORBS2, PPIP5K2, KCNS3, FBN2, ANO3, AHNAK2, GIT2, MYOCD, PNPLA1, CNTN2, BTBD7, OBI1, INSYN2B, EPCAM, TRPM1, DTWD1,
NDUFA5, NHLH1, DCAF1, KCNQ1, SOX11, RAB11FIP4, SMARCB1, SREK1IP1, DLG5, SLF1, CLSTN3, AP2A1, MLLT10, IQCF3, GCC2, PIGB, EVI2B, NXPE4, FYCO1, ADAMTSL4, KLHL20, R3HCC1L, ESYT1, HEXD, PTBP3,
ICOSLG, TRIM2, TTC39A, NDST1, ERC2, SLC22A17, PLD5, SPAG16, MS4A2, NID1, TVP23A, GLI2, UHRF2, LAX1, CDH23, LOXL1, FSIP2, RNF32, LMTK3, TIAM2, PCMTD1, SLAMF1, POU2AF2, ZNF541, FAM149A,
RDH12, HERC3, SMIM32, STYXL2, CERS4, SNRPN, ADAMTS12, DLX4, GRIK2, TMCC2, SEC22C, ADA, GLP2R, VAMP5, SPZ1, HLX, ZBTB37, PIK3C2G, RGS12, SLC8A3, FRAS1, CNP, B3GNT2, GABRA1, BRI3BP,
PPP1R9B, GGA2, TMEM70, ZFP3, KANK4, KHSRP, MECP2, TP63, SLC35A3, FAT3, CALHM2, TNFRSF13B, PALM3, TKFC, PRR18, MRPL14, SLC13A3, AGBL3, IRF3, PRKAG3, AVPR2, JHY, PDCD10, AP1AR, TRIML1,
GOLGA1, SHPRH, SLC50A1, TMEM131, SNAPC3, ZBTB38, VILL, HPSE2, IL9R, TRMT13, ZC3H6, PMS1, FOXK1, PPP4R1, XK, BCAN, KCNA1, KCTD1, GANAB, ULK4, ZUP1, DLGAP5, OXLD1, RNF38, GASK1A,
CAMK2N2, VPS26C, TRIM14, RBM5, HDX, UTP25, PARM1, ZDBF2, HOXB13, NGRN, CHURC1, ADGRB1, CASP14, VWA2, CYB5R2, CCNT2, RAP1GDS1, RWDD2A, MGAM, NEB, ST8SIA6, GREB1, STAC, P2RX2, CEPT1,
ENOX1, GPR137B, NDUFS7, PHPT1, KCNJ8, GSAP, CDK18, STAM2, ADAMTS18, PNKD, DRC11, BCHE, TMEM134, SNN, PRSS35, CEP126, RPAP2, CEP170, ZBTB18, DKK2, GPR34, NEU3, TLR4, DYRK4, MOB1B,
SSH3, COPG2, TMEM170B, SLAMF6, NEFM, KBTBD12, GAREM1, GPR55, PLXNC1, LPL, CD300LF, RANBP3L, DMTF1, DEFB136, BRCC3, SBF2, ADAMTS16, SPATS2, UPP2, TOMM40, GPR37, IGLL1, CATSPER1, NPAS3, UGGT2,
MYOM3, CD80, PRAF2, MAN1A1, SATB2, PTPRJ, EBPL, RASGEF1C, ATXN3, CRYBB3, CLEC12B, CNNM3, ANKRD16, PDK1, PGAM2, ARSK, XRN1, PARP11, SHISA6, FBXL4, SWI5, ZFX, COPZ2, INPP5K, NUP160,
SLC5A9, B3GALT4, LYPLA1, LOC124904660, METTL14, VKORC1L1, PWWP2A, DUSP22, ROBO1, NOL4L, SYT1, B3GNT8, MTARC2, KLHDC10, MARCHF10, HSPG2, GPRIN1, ARMC9, CPXM2, EXOC3L4, ARPC5L, NSMAF, NKX6-1, LY86, RIF1,
CXCR3, CHN1, JPT2, MCCC1, LANCL3, PRR5, MMP8, LRRC66, SLCO3A1, AP1S3, SPRN, PPP1R7, PRMT7, UQCC5, PPOX, ACAN, SSTR2, PPP3CC, FBXO31, POU2AF3, PRPF40B, FREM1, ZBTB20, XIRP2, GPR82,
CHST3, CD47, ZMAT3, CRYM, GGA3, MPLKIP, TATDN3, GNAI2, SLC6A19, ALG2, MDP1, ASIP, NDUFS1, HMG20A, EPS15, INSRR, KCTD21, IL36RN, PKMYT1, ANO10, OTOS, DTNB, RIMBP2, GLB1L2, ZNF217,
CAPRIN2, B3GLCT, CUBN, DENND6A, TMEM138, LPGAT1, NR5A1, POMK, SEPTIN3, ERLIN2, SEZ6, GRM7, LAMP5, MTIF2, RBM38, PIK3C2B, C1QTNF5, DEXI, MGAT4A, DYNC2I2, TNFAIP8, PARD3B, OTOF, RUFY3, SFXN2,
ARMH3, STX6, KIAA1210, WDR64, PPTC7, KIRREL1, TEX47, LRGUK, SFT2D2, C9orf153, ADGRL1, ABCC4, MSH2, TDRD6, ARMC3, SLC25A43, G2E3, TBC1D9, LPAR6, ROGDI, FCHSD2, LTN1, OR6A2, CDHR2, NOL7,
TDRD5, CFLAR, APLF, MINDY2, OPN3, ARMC8, STYX, CD200, TMEM190, SLC17A3, PARS2, RPS6KA1, SLC7A7, GNB3, KIF5C, SYT16, ZBTB3, ARHGAP32, STXBP6, THOC5, TNFSF4, ZNF672, OGT, EFNB3, USP29,
MXD4, CCR6, UBE3A, PHEX, BRAT1, UMODL1, DBT, TMEM63C, SULT1A1, SLC24A2, SLC37A3, RHOQ

Decreased expression (4):
NEURL1 SUN2 EIF2S2 TMED5
